CPC009 A549 24H-BRD-K96405393-10.0
Homo sapiens, Enrichr library LINCS L1000 Chem Pert

Set type: genes differentially expressed after treatment with a drug or compound
Resource: https://clue.io/

Up-regulated or higher (79):
ABCA5, ABCA6, ABI2, ADAMTS13, ADAMTS8, AGL, AKAP8L, ALDH1A3, AOX1, APMAP, ARF6, ARHGAP19, ARHGAP22, ARHGAP35, ASPN, ATP8B2, BACH1, BRAP, CAST, CCKAR, CDC14B, CDC42, CEND1, CETN3, CLCNKB,
CLINT1, CORO1A, CROCCP3, CYP2E1, DICER1, DNAJC22, DPYSL4, EEF1D, EHBP1, EPHA3, EPHX2, FAM50A, FRMPD1, GNL3L, GOSR1, HIP1R, HSP90B1, IER3, IGHM, IKZF1, IL16, ITGA4, ITIH3, ITM2B, KBTBD11,
KRT31, LAX1, LHCGR, LIG1, LYST, MARCHF1, MTF2, NFIB, NOL7, NOP14-AS1, NPRL3, NRXN2, NSG1, PGRMC1, PPP6R1, RASA1, RIMS2, SEC61A2, SLC27A3, SNTB2, SPINK2, TBC1D1, TRIM3, VCL, VIPAS39,
ZNF586, ZSCAN18, ZWILCH, ZXDC

Down-regulated or lower (149):
- ABCC6 (ATP binding cassette subfamily C member 6)
- ABCC8 (ATP binding cassette subfamily C member 8)
- ABCG1 (ATP binding cassette subfamily G member 1)
- ABCG4 (ATP binding cassette subfamily G member 4)
- ABR (ABR activator of RhoGEF and GTPase)
- ACOX1 (acyl-CoA oxidase 1)
- ACSL5 (acyl-CoA synthetase long chain family member 5)
- ACTB (actin beta)
- ADK (adenosine kinase)
- ADM (adrenomedullin)
- ADSL (adenylosuccinate lyase)
- ADSS2 (adenylosuccinate synthase 2)
- AGK (acylglycerol kinase)
- AGPAT1 (1-acylglycerol-3-phosphate O-acyltransferase 1)
- AGPAT5 (1-acylglycerol-3-phosphate O-acyltransferase 5)
- AK1 (adenylate kinase 1)
- AKAP13 (A-kinase anchoring protein 13)
- ALAD (aminolevulinate dehydratase)
- ANK2 (ankyrin 2)
- APOE (apolipoprotein E)
- APOOL (apolipoprotein O like)
- ARFGEF1 (ARF guanine nucleotide exchange factor 1)
- ARIH2 (ariadne RBR E3 ubiquitin protein ligase 2)
- ARRB2 (arrestin beta 2)
- ATF7IP (activating transcription factor 7 interacting protein)
- ATP2C1 (ATPase secretory pathway Ca2+ transporting 1)
- ATP5F1D (ATP synthase F1 subunit delta)
- ATP5MJ (ATP synthase membrane subunit j)
- ATP6V0E1 (ATPase H+ transporting V0 subunit e1)
- ATP9B (ATPase phospholipid transporting 9B)
- ATXN2L (ataxin 2 like)
- BABAM2 (BRISC and BRCA1 A complex member 2)
- BAHD1 (bromo adjacent homology domain containing 1)
- BCAN (brevican)
- BCL6 (BCL6 transcription repressor)
- BHLHE40 (basic helix-loop-helix family member e40)
- BZW1 (basic leucine zipper and W2 domains 1)
- CALCB (calcitonin related polypeptide beta)
- CALCRL (calcitonin receptor like receptor)
- CAPN10 (calpain 10)
- CASP3 (caspase 3)
- CBX6 (chromobox 6)
- CCDC15 (coiled-coil domain containing 15)
- CCNL1 (cyclin L1)
- CD1B (CD1b molecule)
- CDK1 (cyclin dependent kinase 1)
- CHD7 (chromodomain helicase DNA binding protein 7)
- CHRNG (cholinergic receptor nicotinic gamma subunit)
- CLDN18 (claudin 18)
- CLDN5 (claudin 5)
- COLGALT2 (collagen beta(1-O)galactosyltransferase 2)
- COPS8 (COP9 signalosome subunit 8)
- CPS1 (carbamoyl-phosphate synthase 1)
- CXCR4 (C-X-C motif chemokine receptor 4)
- CYB561 (cytochrome b561)
- CYB5B (cytochrome b5 type B)
- CYP4F11 (cytochrome P450 family 4 subfamily F member 11)
- DBP (D-box binding PAR bZIP transcription factor)
- DIDO1 (death inducer-obliterator 1)
- DMP1 (dentin matrix acidic phosphoprotein 1)
- DOCK6 (dedicator of cytokinesis 6)
- DSCR4 (Down syndrome critical region 4)
- DUSP4 (dual specificity phosphatase 4)
- DYNLL1 (dynein light chain LC8-type 1)
- EDNRA (endothelin receptor type A)
- EMC9 (ER membrane protein complex subunit 9)
- EPM2A (EPM2A glucan phosphatase, laforin)
- FEZ2 (fasciculation and elongation protein zeta 2)
- FGFR2 (fibroblast growth factor receptor 2)
- FLT1 (fms related receptor tyrosine kinase 1)
- FRZB (frizzled related protein)
- FST (follistatin)
- FSTL3 (follistatin like 3)
- FTSJ1 (FtsJ RNA 2'-O-methyltransferase 1)
- GART (phosphoribosylglycinamide formyltransferase, phosphoribosylglycinamide synthetase, phosphoribosylaminoimidazole synthetase)
- GAS1 (growth arrest specific 1)
- GATA3 (GATA binding protein 3)
- GFI1B (growth factor independent 1B transcriptional repressor)
- GNPDA1 (glucosamine-6-phosphate deaminase 1)
- GYG2 (glycogenin 2)
- GYPA (glycophorin A (MNS blood group))
- HAX1 (HCLS1 associated protein X-1)
- HCG4 (HLA complex group 4)
- HK1 (hexokinase 1)
- HLF (HLF transcription factor, PAR bZIP family member)
- HLTF (helicase like transcription factor)
- HMBS (hydroxymethylbilane synthase)
- HMGCS1 (3-hydroxy-3-methylglutaryl-CoA synthase 1)
- HNRNPA3 (heterogeneous nuclear ribonucleoprotein A3)
- HNRNPH2 (heterogeneous nuclear ribonucleoprotein H2)
- HSD17B12 (hydroxysteroid 17-beta dehydrogenase 12)
- IL1B (interleukin 1 beta)
- INPP1 (inositol polyphosphate-1-phosphatase)
- ITGB4 (integrin subunit beta 4)
- JUN (Jun proto-oncogene, AP-1 transcription factor subunit)
- KRT5 (keratin 5)
- KXD1 (KxDL motif containing 1)
- LAMA3 (laminin subunit alpha 3)
- LDAH (lipid droplet associated hydrolase)
- LIN7A (lin-7 cell polarity scaffold A)
- LINC00588 (long independently transcribed non-coding RNA 588)
- LINC01558 (long intergenic non-protein coding RNA 1558)
- LSR (lipolysis stimulated lipoprotein receptor)
- MAMLD1 (mastermind like domain containing 1)
- MAPKBP1 (mitogen-activated protein kinase binding protein 1)
- MIF (macrophage migration inhibitory factor)
- MIIP (migration and invasion inhibitory protein)
- MINDY1 (MINDY lysine 48 deubiquitinase 1)
- MISP (mitotic spindle positioning)
- MTCL1 (microtubule crosslinking factor 1)
- MTDH (metadherin)
- NFE2L2 (NFE2 like bZIP transcription factor 2)
- NKAPD1 (NKAP domain containing 1)
- NPRL2 (NPR2 like, GATOR1 complex subunit)
- NTRK2 (neurotrophic receptor tyrosine kinase 2)
- OGG1 (8-oxoguanine DNA glycosylase)
- OTUB1 (OTU deubiquitinase, ubiquitin aldehyde binding 1)
- PAK6 (p21 (RAC1) activated kinase 6)
- PLA2G4A (phospholipase A2 group IVA)
- PLEKHJ1 (pleckstrin homology domain containing J1)
- PPIG (peptidylprolyl isomerase G)
- PPM1D (protein phosphatase, Mg2+/Mn2+ dependent 1D)
- PROM1 (prominin 1)
- PSME2 (proteasome activator subunit 2)
- PSME3IP1 (proteasome activator subunit 3 interacting protein 1)
- PTPRF (protein tyrosine phosphatase receptor type F)
- RAB3GAP1 (RAB3 GTPase activating protein catalytic subunit 1)
- RAC2 (Rac family small GTPase 2)
- RALA (RAS like proto-oncogene A)
- RBM15B (RNA binding motif protein 15B)
- REX1BD (required for excision 1-B domain containing)
- RFC2 (replication factor C subunit 2)
- RRN3 (RNA polymerase I transcription factor RRN3)
- SKIC2 (SKI2 subunit of superkiller complex)
- SMC3 (structural maintenance of chromosomes 3)
- SMC4 (structural maintenance of chromosomes 4)
- TAFAZZIN (tafazzin, phospholipid-lysophospholipid transacylase)
- TEAD3 (TEA domain transcription factor 3)
- TMEM109 (transmembrane protein 109)
- TMEM97 (transmembrane protein 97)
- TOP2A (DNA topoisomerase II alpha)
- TPD52L2 (TPD52 like 2)
- TXNL4B (thioredoxin like 4B)
- UBE2L6 (ubiquitin conjugating enzyme E2 L6)
- VAT1 (vesicle amine transport 1)
- ZNF821 (zinc finger protein 821)
- ZNHIT2 (zinc finger HIT-type containing 2)
- ZPBP (zona pellucida binding protein)
- ZSCAN12 (zinc finger and SCAN domain containing 12)
